Zomepirac-2.8 mg/kg in Saline-Rat-Liver-1d
Rattus norvegicus, Enrichr library DrugMatrix

Set type: genes differentially expressed in rat or human cells and tissues after a compound
Resource: https://ntp.niehs.nih.gov/drugmatrix/

Up-regulated or higher (328):
Fabp7, Emc3, Ca3, Sult1a1, Tsc22d3, Rab5if, Spp2, Gstm1, Ppa1, Cyp1a2, Serpina3m, Rita1, Sdf4, Tns1, As3mt, Atp6v0b, Aadac, Cdc42, Rps17, Slc37a4, Ivns1abp, Popdc2, Hp, Cand1, Fmo3,
Itih3, Nudt4, Msmo1, Rida, Actr10, Atp13a1, Mst1, Mrps28, Icam1, Ssr2, Dhtkd1, Ece1, Glod5, Pnpla2, Tmcc2, Clta, Fyttd1, Eif5, Cyp7a1, Acss2, Hprt1, Atp5f1c, Cpt1a, C2, Nr1i2,
Tspan12, Rpl29, Lgals8, Herpud1, Gsr, Gamt, Timm8a1, Akr1c14, Azgp1, Acox2, Mxd4, Ahcy, Glul, Serping1, Retreg1, Stat2, Dusp3, Cltc, Ldha, Nrbp2, Gsta2, Comt, Rnf19a, Cept1, Pccb,
Gckr, Pcbp1, Gch1, Stard10, RGD1565889, Acy1, Hadhb, Scarb1, Lamp1, Nr1h3, Tacr1, Rnase4, Dyrk2, Auh, Apoa1, Stt3b, Abcc2, Psmd2, Ran, Tat, Tstd3, Akap4, Prkar1a, Zfp638, Urod,
Mgp, Cd63, Slc25a30, C3, Sc5d, Pts, Ndfip1, Arg1, Lrpprc, Otc, Apcs, Cp, Plpp3, Ppm1a, Mrpl43, Myh9, Adora3, Amfr, Klf9, Dpp4, Atp2b1, Mrps35, Puf60, Vtn, Cxxc5,
Fmo1, Ubl3, Alcam, Hacl1, Abhd2, Ethe1, Pfkfb1, Tspan31, Trir, Ccdc47, F5, Mrpl50, Psmb4, Sec11a, Sephs2, Acta2, Cbs, Fgfr2, Nipsnap3a, Depp1, Cldn3, Dusp7, Fth1, Kynu, Immt,
Stbd1, Acsl4, UGT1A6, Pxmp2, Ang, Os9, Vmp1, Mfsd2a, Uqcrc2, Stard7, Gucy1b2, Cfi, LOC120102456, Avpr1a, Apoa5, Aldh6a1, Cmbl, Gnpnat1, Cdo1, F10, Ebpl, Cope, Gdi2, Dpyd, Hibadh,
Aadat, Plau, Tmed9, Ifrd1, Memo1, Stap2, Ugp2, Slc6a13, Cyp2e1, Ltap1, Rps11, Il6r, Cyp2c6, R3hdm1, Sdhd, Eef2, Pex5, Ephx1, Slc38a2, Trim11, Ugt2b15, Atp5f1a, Pdpk1, Pgcka1, Cyp3a23-3a1,
Snx5, Smpd1, Rfk, Sult2a1, Rpl6, Zfp354a, Ube2b, Gk, Hypk, Usp2, Ftcd, Acadvl, Rpsa, Tgoln2, Eif3h, Dgat2, Cyp4f6, Rdh16, Wbp1l, Nfib, Wbp2, C1qa, Akr1a1, Col18a1, Sorbs1,
Cyp51, Smim14, Dsp, Nit2, Lipc, Slc40a1, Timm10, Bri3, Myo1b, Fads1, Fmo5, Tmem150a, Alas1, Idi1, Trak1, Ldhal1, Cfap20, Irf2bpl, Hspa5, Itih4, Echdc2, Adtrp, Gstt3, Son, Ddc,
Marchf6, Decr1, Rrbp1, Slc22a1, Tmub1, Secisbp2l, Cisd3, Kdelr2, Nedd4l, Dnaja2, Hsd17b2, Vdac2, Nptn, Chmp5, Lypla1, Cd74, Rcl1, Hmgcr, LOC679725, Pigu, Pkdcc, Creg1, Cyp2c11, Ankrd13c, LOC366772,
Pdia3, Sult1e1, Cdc50a, Mrpl41, Enpp2, Chpt1, Cert1, Hmgb1, Arf4, Gda, Pck1, Mag, Aldh3a2, Cdv3l1, Mtus1, Sar1b, Acadm, Ybx3, Mtss1, Proc, Zc3h15-ps3, Hmga2, Hmgcs1, RGD1565157, Ppp1cb,
Vegfa, Lcat, Stradb, Sds, Fabp1, Cstb, Hmgn1, Rapgef4, Nsdhl, Arl8b, Ninj1, Gne, Tfrc, Psmb3, Ssx2ip, Slc25a25, Mpnd, Prdx1, Cyb5a, RGD1564906, Adhfe1, Cavin3, Nqo1, Tpsb2, Mgst1,
Rbp1, Tm9sf2, Tsku

Down-regulated or lower (272):
Abcb11, Abhd8, Abtb2, Acadl, Acads, Acox1, Actl6a, Acyp1, Adh1c, Adipor2, Aif1, Akr1d1, Alad, Alb, Amacr, Anapc2, Apoa2, Apoc1, Apoe, Apoo, Aqp5, Arf5, Arhgef28, Asb8, Atp5mc2,
Atp5mc3, Atp5pb, Baat, Babam2, Banf1, Bet1, Bkgd, Bsg, C18h18orf32, C4bpa, C9, C9h2orf69, Ccdc80, Ccl6, Cd1d1, Cd302, Cela1, Ces1c, Ces1e, Chst10, Cideb, Clcn1, Clpx, Clu, Cops9,
Cox14, Cox7b, Cpb2, Csad, Csde1, Ctsh, Cyp2a2, Cyp2c22, Cyp2u1, Dapk1, Dnajc15, Dram2, Dynll1, Echs1, Eef1b2, Ephx2, Erp29, Esd, Fahd2a, Fam98a, Fbxo9, Fetub, Fkbp11, Fkbp1a, Fst,
Furin, G0s2, Gars1, Gc, Gjb1, Gldc, Gls2, Glyatl2, Gnmt, Grhpr, Grpel1, Gsta3, Gtf2b, Haao, Hacd2, Hadh, Hal, Hao2, Hnrnpm, Hoga1, Hpn, Hrg, Hsd17b6, HSD3B, Hspb3,
Iah1, Ibsp, Inhbe, Inmt, Insig2, Isca2, Jtb, Katnbl1, Kcna2, Kgd4, Pnp, Klkb1, Kmo, Lage3, Lamp2, Lamtor1, Lamtor4, Larp7, Lias, Luc7l2, Maf1, Mal2, Map2k5, Marveld1, Med11,
Micos10, Mif, Mrpl14, Mrpl16, Mrpl28, Mrpl9, Mrps12, Mrps16, Mrps23, Mrps24, Mrps25, Mrps5, Mtarc1, Mtarc2, Mterf4, Naxd, Naxe, Ndufa5, Ndufaf8, Ndufb10, Ndufb11, Ndufb5, Ndufb8, Nedd4, Nedd8,
Nfe2l2, Nipsnap1, Nlgn2, Nr0b2, Nr1h4, Nrep, Nudt7, Orm1, Osgin1, P4hb, Pabir1, Pah, Papss2, Paxx, Pcf11, Pdk1, Pdk2, Pdrg1, Pecr, Peli1, Pemt, Perp, Pgap6, Pigr, Pitpnb,
Pkig, Pklr, Plg, Pmpca, Pmvk, Pnrc1, Pon1, Ppp1r3c, Prdx4, Prodh2, Prph, Psmb10, Psmc2, Psme1, Ptgr1, Pth2r, Pyroxd2, Rab38, Rarres2, Retsat, RGD1561181, Rnls, Rpl10, Rpl10a, Rpl12,
Rpl32, Rps10, Rps15, Rps20, Rps6, Rps8, Rrp7a, Sars1, Sdc2, Sdf2l1, Sec22b, Selenof, Selenop, Serpina10, Serpina3c, Serpind1, Sert1, Shmt2, Slc10a1, Slc16a1, Slc17a5, Slc22a7, Slc25a20, Slc25a3, Slc27a2,
Slc39a8, Slco1a1, Slpi, Smad5, Sod1, Spcs3, Ssna1, St3gal6, Stac3, Stmn1, Stmp1, SULT1C1, Swi5, Taldo1, Tars1, Tbca, Tcea3, Tent2, Timm13, Tln2, Tmem14c, Tmem176a, Tmem223, Tmem256, Tmem50a,
Tmem97, Tnfaip1, Tnfrsf9, Tollip, Tprg1l, Tpt1, Tram1, Trap1, Tsc22d1, Tuba1b, Tubb4b, Txn1, Txnip, Tyrobp, Ubl4a, Ugdh, Vdac3, Vps29, Vrk3, Wfdc2, Zfp36l1, Zfp469
